Organism: Homo sapiens
Source: PTMsigDB
Category: sites that change under a drug in P100 assays

Proteins with sites that go up (136):
- AASDHPPT (aminoadipate-semialdehyde dehydrogenase-phosphopantetheinyl transferase): S258 up
- ABCC1 (ATP binding cassette subfamily C member 1 (ABCC1 blood group)): S930 up
- AFAP1L1 (actin filament associated protein 1 like 1): S745 up
- ALYREF (Aly/REF export factor): S8 up
- AMPD2 (adenosine monophosphate deaminase 2): S168 up
- ANP32A (acidic nuclear phosphoprotein 32 family member A): S17 up
- BAZ2A (bromodomain adjacent to zinc finger domain 2A): S1397 up
- BBX (BBX high mobility group box domain containing): S243 up
- CAAP1 (caspase activity and apoptosis inhibitor 1): S312 up
- CARMIL2 (capping protein regulator and myosin 1 linker 2): S1381 up
- CASS4 (Cas scaffold protein family member 4): S390 up
- CBX3 (chromobox 3): S176 up
- CCNE2 (cyclin E2): S21 up
- CCNL1 (cyclin L1): S374 up
- CD2AP (CD2 associated protein): S510 up
- CDK17 (cyclin dependent kinase 17): S180 up
- CDYL (chromodomain Y like): S149 up
- CEP170 (centrosomal protein 170): S971 up
- CEP170B (centrosomal protein 170B): S1114 up
- CHEK2 (checkpoint kinase 2): S260 up
- CKAP4 (cytoskeleton associated protein 4): S17 up
- CLIP1 (CAP-Gly domain containing linker protein 1): S204 up
- CTPS1 (CTP synthase 1): S562 up
- DCP1A (decapping mRNA 1A): S353 up
- DNTTIP2 (deoxynucleotidyltransferase terminal interacting protein 2): S381 up
- DPYSL2 (dihydropyrimidinase like 2): S522 up
- DPYSL3 (dihydropyrimidinase like 3): T509 up
- DTNA (dystrobrevin alpha): S662 up
- DYNC1LI1 (dynein cytoplasmic 1 light intermediate chain 1): S510 up
- DYNC1LI2 (dynein cytoplasmic 1 light intermediate chain 2): S383 up
- EBAG9 (estrogen receptor binding site associated antigen 9): S36 up
- EDC4 (enhancer of mRNA decapping 4): S729 up
- EEF2 (eukaryotic translation elongation factor 2): S48 up
- FKBP5 (FKBP prolyl isomerase 5): S445 up
- FOXN3 (forkhead box N3): S448 up
- GART (phosphoribosylglycinamide formyltransferase, phosphoribosylglycinamide synthetase, phosphoribosylaminoimidazole synthetase): S796 up
- GIGYF2 (GRB10 interacting GYF protein 2): S30 up
- GMPS (guanosine monophosphate synthase): S332 up
- GON4L (gon-4 like): S1255 up; S346 up
- GTPBP4 (GTP binding protein 4): S558 up
- H1-10 (H1.10 linker histone): S2 up
- HERC1 (HECT and RLD domain containing E3 ubiquitin protein ligase family member 1): S1521 up
- HMGA1 (high mobility group AT-hook 1): S44 up
- HNRNPM (heterogeneous nuclear ribonucleoprotein M): S701 up; S452 up
- HSPB1 (heat shock protein family B (small) member 1): S78 up
- HUWE1 (HECT, UBA and WWE domain containing E3 ubiquitin protein ligase 1): S1084 up
- IGF2R (insulin like growth factor 2 receptor): S2409 up
- ILF3 (interleukin enhancer binding factor 3): S190 up
- ITGB4 (integrin subunit beta 4): S1474 up
- JPT1 (Jupiter microtubule associated homolog 1): S87 up
- KRR1 (KRR1 small subunit processome component): S3 up
- LARP1 (La ribonucleoprotein 1, translational regulator): S521 up
- LEMD2 (LEM domain nuclear envelope protein 2): S499 up
- LMNA (lamin A/C): S22 up; S628 up; S636 up
- LMNB1 (lamin B1): S23 up; S391 up
- LUC7L2 (LUC7 like 2, pre-mRNA splicing factor): S347 up
- MACIR (macrophage immunometabolism regulator): S167 up
- MAPK14 (mitogen-activated protein kinase 14): S2 up
- MBOAT2 (membrane bound glycerophospholipid O-acyltransferase 2): T474 up
- MCM3 (minichromosome maintenance complex component 3): S728 up
- MCM6 (minichromosome maintenance complex component 6): S13 up
- MDC1 (mediator of DNA damage checkpoint 1): S168 up
- MED26 (mediator complex subunit 26): S535 up
- METTL3 (methyltransferase 3, N6-adenosine-methyltransferase complex catalytic subunit): S243 up
- MLLT1 (MLLT1 super elongation complex subunit): S292 up
- MTA1 (metastasis associated 1): T564 up
- MTMR4 (myotubularin related protein 4): S629 up
- MVB12B (multivesicular body subunit 12B): S309 up
- MYO18B (myosin XVIIIB): S2495 up
- NAP1L1 (nucleosome assembly protein 1 like 1): S69 up
- NBN (nibrin): S343 up
- NCOR1 (nuclear receptor corepressor 1): S1322 up
- NES (nestin): S471 up
- NFIB (nuclear factor I B): S264 up
- NOC2L (NOC2 like nucleolar associated transcriptional repressor): S56 up
- NOLC1 (nucleolar and coiled-body phosphoprotein 1): S623 up; S538 up
- NSD3 (nuclear receptor binding SET domain protein 3): S585 up
- NSFL1C (NSFL1 cofactor): S176 up
- OGT (O-linked N-acetylglucosamine (GlcNAc) transferase): S20 up
- PABIR1 (PP2A Aalpha (PPP2R1A) and B55A (PPP2R2A) interacting phosphatase regulator 1): S143 up
- PATJ (PATJ crumbs cell polarity complex component): T335 up
- PDHA1 (pyruvate dehydrogenase E1 subunit alpha 1): S232 up
- PIKFYVE (phosphoinositide kinase, FYVE-type zinc finger containing): S1754 up
- PJA2 (praja ring finger ubiquitin ligase 2): S309 up
- PLEC (plectin): S21 up
- PNISR (PNN interacting serine and arginine rich protein): S211 up
- PPIG (peptidylprolyl isomerase G): S687 up
- PPIL1 (peptidylprolyl isomerase like 1): S149 up
- PROB1 (proline rich basic protein 1): S855 up
- PRP4K (pre-mRNA processing factor kinase PRP4K): S277 up; S354 up; Y849 up
- PRRT3 (proline rich transmembrane protein 3): S815 up
- PSD3 (pleckstrin and Sec7 domain containing 3): S1020 up
- PSMD4 (proteasome 26S subunit ubiquitin receptor, non-ATPase 4): S266 up
- PTGES3 (prostaglandin E synthase 3): S113 up
- PTMS (parathymosin): S2 up
- PWP1 (PWP1 homolog, endonuclein): S50 up
- QARS1 (glutaminyl-tRNA synthetase 1): S70 up
- RAD51AP1 (RAD51 associated protein 1): S120 up
- RANBP2 (RAN binding protein 2): S788 up
- RBBP7 (RB binding protein 7, chromatin remodeling factor): S3 up
- RBM15 (RNA binding motif protein 15): S674 up
- RBM20 (RNA binding motif protein 20): S679 up
- RBM7 (RNA binding motif protein 7): S136 up
- RGPD3 (RANBP2 like and GRIP domain containing 3): S789 up
- RNF20 (ring finger protein 20): S138 up
- RPS8 (ribosomal protein S8): T130 up
- RRP36 (ribosomal RNA processing 36): S73 up
- SEPTIN9 (septin 9): S85 up
- SH3BP1 (SH3 domain binding protein 1): S550 up
- SH3GL1 (SH3 domain containing GRB2 like 1, endophilin A2): S288 up
- SH3PXD2A (SH3 and PX domains 2A): S593 up
- SLC4A7 (solute carrier family 4 member 7): S233 up
- SMARCA4 (SWI/SNF related BAF chromatin remodeling complex subunit ATPase 4): S1417 up
- SMARCA5 (SNF2 related chromatin remodeling ATPase 5): S116 up
- SNRPD2 (small nuclear ribonucleoprotein D2 polypeptide): S2 up
- SON (SON DNA and RNA binding protein): S2013 up
- SREK1 (splicing regulatory glutamic acid and lysine rich protein 1): T363 up
- TACC2 (transforming acidic coiled-coil containing protein 2): S2226 up
- TCOF1 (treacle ribosome biogenesis factor 1): S1350 up
- TLE1 (TLE family member 1, transcriptional corepressor): S286 up
- TOP1 (DNA topoisomerase I): S10 up
- TP53BP1 (tumor protein p53 binding protein 1): S1094 up; S1317 up
- TRAF1 (TNF receptor associated factor 1): S66 up
- TRAFD1 (TRAF-type zinc finger domain containing 1): S327 up
- TRIM28 (tripartite motif containing 28): S501 up
- TRIM33 (tripartite motif containing 33): S862 up
- TSC22D4 (TSC22 domain family member 4): S165 up
- UBXN7 (UBX domain protein 7): S288 up
- USP24 (ubiquitin specific peptidase 24): S1299 up
- VASP (vasodilator stimulated phosphoprotein): S239 up
- VCP (valosin containing protein): S3 up
- WNK1 (WNK lysine deficient protein kinase 1): S2372 up
- WRNIP1 (WRN helicase interacting protein 1): S65 up
- ZC3H13 (zinc finger CCCH-type containing 13): S370 up; S372 up
- ZNF24 (zinc finger protein 24): S274 up
- ZNF592 (zinc finger protein 592): S322 up

Proteins with sites that go down (80):
- SRSF11 (serine and arginine rich splicing factor 11): S483 down
- MTDH (metadherin): S568 down
- RRP15 (ribosomal RNA processing 15 homolog): T104 down
- H1-4 (H1.4 linker histone, cluster member): T18 down
- NONO (non-POU domain containing octamer binding): T15 down
- TOP2A (DNA topoisomerase II alpha): S1213 down
- OSBPL11 (oxysterol binding protein like 11): S181 down
- RSL1D1 (ribosomal L1 domain containing 1): T465 down
- CLASP1 (cytoplasmic linker associated protein 1): S1196 down
- CCNT2 (cyclin T2): S480 down
- CCNK (cyclin K): S324 down
- MATR3 (matrin 3): S188 down
- MICAL3 (microtubule associated monooxygenase, calponin and LIM domain containing 3): S1745 down
- HSPH1 (heat shock protein family H (Hsp110) member 1): T700 down
- SURF6 (surfeit 6): S74 down; T229 down
- NUMB (NUMB endocytic adaptor protein): S295 down
- HDGFL2 (HDGF like 2): S454 down
- ZC3HC1 (zinc finger C3HC-type containing 1): S395 down
- ATRX (ATRX chromatin remodeler): S634 down
- SPICE1 (spindle and centriole associated protein 1): S764 down
- H1-3 (H1.3 linker histone, cluster member): T18 down
- INPP5F (inositol polyphosphate-5-phosphatase F): S942 down
- CWC22 (CWC22 spliceosome associated protein): S727 down
- TANC2 (tetratricopeptide repeat, ankyrin repeat and coiled-coil containing 2): S1744 down
- EIF4G3 (eukaryotic translation initiation factor 4 gamma 3): S1156 down
- MCM2 (minichromosome maintenance complex component 2): S13 down
- MISP (mitotic spindle positioning): T224 down
- CAPZA1 (capping actin protein of muscle Z-line subunit alpha 1): S9 down
- MECP2 (methyl-CpG binding protein 2): S164 down
- DLG5 (discs large MAGUK scaffold protein 5): S264 down
- NPM1 (nucleophosmin 1): S4 down
- SOX5 (SRY-box transcription factor 5): S439 down
- PDCD4 (programmed cell death 4): S457 down
- ARHGAP24 (Rho GTPase activating protein 24): T452 down
- RC3H2 (ring finger and CCCH-type domains 2): S808 down
- ABI1 (abl interactor 1): S225 down
- TBC1D4 (TBC1 domain family member 4): S341 down
- RBMX2 (RNA binding motif protein X-linked 2): S188 down
- OBI1 (ORC ubiquitin ligase 1): S719 down
- IRS1 (insulin receptor substrate 1): S1101 down
- EIF2A (eukaryotic translation initiation factor 2A): S506 down
- KLC4 (kinesin light chain 4): S590 down
- SEPTIN7 (septin 7): T426 down
- BNIP2 (BCL2 interacting protein 2): S114 down
- MICALL1 (MICAL like 1): S471 down
- CFL2 (cofilin 2): S3 down
- ERRFI1 (ERBB receptor feedback inhibitor 1): S369 down
- GSK3A (glycogen synthase kinase 3 alpha): Y279 down
- PDLIM5 (PDZ and LIM domain 5): S111 down
- MLF2 (myeloid leukemia factor 2): S238 down
- CDC42EP4 (CDC42 effector protein 4): S292 down
- DSN1 (DSN1 component of MIS12 kinetochore complex): S58 down
- MYH9 (myosin heavy chain 9): S1943 down
- MARCKS (myristoylated alanine rich protein kinase C substrate): S167 down
- TRIO (trio Rho guanine nucleotide exchange factor): S2440 down
- NPHP4 (nephrocystin 4): S142 down
- SCYL2 (SCY1 like pseudokinase 2): S677 down
- NUP160 (nucleoporin 160): S1157 down
- CRTC3 (CREB regulated transcription coactivator 3): S62 down
- ABLIM1 (actin binding LIM protein 1): S655 down
- MPRIP (myosin phosphatase Rho interacting protein): S993 down
- ADD1 (adducin 1): S726 down
- PLEKHO2 (pleckstrin homology domain containing O2): S390 down
- DIAPH3 (diaphanous related formin 3): S1093 down
- FNBP1 (formin binding protein 1): S296 down
- CTNND1 (catenin delta 1): T310 down; S349 down
- NUMBL (NUMB like endocytic adaptor protein): S324 down; S224 down
- Q6ZTU2: S310 down
- ADD3 (adducin 3): S693 down
- LMO7 (LIM domain 7): S300 down; S926 down
- PACS2 (phosphofurin acidic cluster sorting protein 2): S453 down
- CHD4 (chromodomain helicase DNA binding protein 4): S1535 down
- TFPT (TCF3 fusion partner): S249 down
- CDC42EP3 (CDC42 effector protein 3): S108 down
- CFL1 (cofilin 1): S3 down
- FOXK1 (forkhead box K1): S101 down
- YAP1 (Yes1 associated transcriptional regulator): S109 down
- ARHGEF17 (Rho guanine nucleotide exchange factor 17): S420 down
- PTMA (prothymosin alpha): S2 down
- FMNL2 (formin like 2): S171 down

Proteins with sites that go both ways (13):
- AHNAK (AHNAK nucleoprotein): S115 up; T3366 up; T4766 up; S135 down
- BCLAF1 (BCL2 associated transcription factor 1): S268 up; S648 down; S760 up; S496 down
- MAP4 (microtubule associated protein 4): S825 up; T927 down
- NOP2 (NOP2 nucleolar protein): S732 up; S786 down
- NUCLEOLIN (nucleolin multifunctional protein): S619 up; T121 down; T76 down
- NUMA1 (nuclear mitotic apparatus protein 1): S1225 up; S1862 down
- PAK2 (p21 (RAC1) activated kinase 2): S2 up; S141 down
- PARN (poly(A)-specific ribonuclease): S163 down; S557 up
- PHLDB1 (pleckstrin homology like domain family B member 1): S563 up; S461 down
- PPFIBP1 (PPFIB scaffold protein 1): S37 up; S466 down
- PPP1R12A (protein phosphatase 1 regulatory subunit 12A): S507 up; S445 down
- SRRM2 (serine/arginine repetitive matrix 2): S2132 up; S295 down; S924 down
- WAC (WW domain containing adaptor with coiled-coil): S511 down; S64 up

Signature: DAUNORUBICIN
